Gene set: amrinone-6826
Species: Homo sapiens
Database: Harmonizome dataset CMAP Signatures of Differentially Expressed Genes for Small Molecules
Set type: small molecule perturbation
Association: gene-small molecule associations by differential expression of gene following small molecule perturbation
Measurement: gene expression by microarray

Increased expression (98):
- PYHIN1 (pyrin and HIN domain family member 1)
- LPCAT4 (lysophosphatidylcholine acyltransferase 4)
- DNAJB5 (DnaJ heat shock protein family (Hsp40) member B5)
- CYP1B1 (cytochrome P450 family 1 subfamily B member 1)
- CHRNA6 (cholinergic receptor nicotinic alpha 6 subunit)
- ACADS (acyl-CoA dehydrogenase short chain)
- GLDC (glycine decarboxylase)
- TNC (tenascin C)
- GPR176 (G protein-coupled receptor 176)
- GRM1 (glutamate metabotropic receptor 1)
- OAS1 (2'-5'-oligoadenylate synthetase 1)
- STAM2 (signal transducing adaptor molecule 2)
- PIN1P1 (peptidylprolyl cis/trans isomerase, NIMA-interacting 1 pseudogene 1)
- SOX9 (SRY-box transcription factor 9)
- FGF18 (fibroblast growth factor 18)
- MED9 (mediator complex subunit 9)
- MAPK7 (mitogen-activated protein kinase 7)
- PPARD (peroxisome proliferator activated receptor delta)
- MYO9B (myosin IXB)
- ERP44 (endoplasmic reticulum protein 44)
- UCHL1 (ubiquitin C-terminal hydrolase L1)
- SLCO2A1 (solute carrier organic anion transporter family member 2A1)
- PGAP3 (post-GPI attachment to proteins phospholipase 3)
- APOM (apolipoprotein M)
- TFDP3 (transcription factor Dp family member 3)
- PRTN3 (proteinase 3)
- FXYD5 (FXYD domain containing ion transport regulator 5)
- PIP5K1A (phosphatidylinositol-4-phosphate 5-kinase type 1 alpha)
- PCDHGA8 (protocadherin gamma subfamily A, 8)
- DPY19L1P1 (DPY19L1 pseudogene 1)
- NFKBIL1 (NFKB inhibitor like 1)
- OSGIN1 (oxidative stress induced growth inhibitor 1)
- LOC100131532 (uncharacterized LOC100131532)
- FSCN1 (fascin actin-bundling protein 1)
- KLRF1 (killer cell lectin like receptor F1)
- NDUFA2 (NADH:ubiquinone oxidoreductase subunit A2)
- CAV2 (caveolin 2)
- H4C3 (H4 clustered histone 3)
- NR3C2 (nuclear receptor subfamily 3 group C member 2)
- NR2E3 (nuclear receptor subfamily 2 group E member 3)
- MDM2 (MDM2 proto-oncogene)
- ATP2A1 (ATPase sarcoplasmic/endoplasmic reticulum Ca2+ transporting 1)
- CNTN1 (contactin 1)
- SLC35E2A (solute carrier family 35 member E2A (pseudogene))
- NPY1R (neuropeptide Y receptor Y1)
- WHRN (whirlin)
- LYL1 (LYL1 basic helix-loop-helix family member)
- SPOCK2 (SPARC (osteonectin), cwcv and kazal like domains proteoglycan 2)
- FSHB (follicle stimulating hormone subunit beta)
- PSMB1 (proteasome 20S subunit beta 1)
- TEDAR (terminal epidermal differentiation associated RNA)
- RNF39 (ring finger protein 39)
- INE1 (inactivation escape 1)
- CSF2RA (colony stimulating factor 2 receptor subunit alpha)
- MTMR8 (myotubularin related protein 8)
- CLDN11 (claudin 11)
- PPP2R5B (protein phosphatase 2 regulatory subunit B'beta)
- CNOT9 (CCR4-NOT transcription complex subunit 9)
- SIRT5 (sirtuin 5)
- BHLHE41 (basic helix-loop-helix family member e41)
- BUB1 (BUB1 mitotic checkpoint serine/threonine kinase)
- FLJ11710
- RIN3 (Ras and Rab interactor 3)
- GLP1R (glucagon like peptide 1 receptor)
- TPR (translocated promoter region, nuclear basket protein)
- CYP27A1 (cytochrome P450 family 27 subfamily A member 1)
- PAX2 (paired box 2)
- TAAR5 (trace amine associated receptor 5)
- OSBPL10 (oxysterol binding protein like 10)
- CTNS (cystinosin, lysosomal cystine transporter)
- MOB1A (MOB kinase activator 1A)
- LOC157562
- ADCY2 (adenylate cyclase 2)
- MBNL3 (muscleblind like splicing regulator 3)
- DNAJC4 (DnaJ heat shock protein family (Hsp40) member C4)
- SPTBN5 (spectrin beta, non-erythrocytic 5)
- GEMIN8 (gem nuclear organelle associated protein 8)
- H3C11 (H3 clustered histone 11)
- MAPK14 (mitogen-activated protein kinase 14)
- CYP2C9 (cytochrome P450 family 2 subfamily C member 9)
- HPCAL4 (hippocalcin like 4)
- GLIPR1 (GLI pathogenesis related 1)
- ARTN (artemin)
- DSC3 (desmocollin 3)
- EFCAB6 (EF-hand calcium binding domain 6)
- APOC1 (apolipoprotein C1)
- RAB40AL (RAB40A like)
- SERGEF (secretion regulating guanine nucleotide exchange factor)
- EXOSC2 (exosome component 2)
- NPPA (natriuretic peptide A)
- ZNF646 (zinc finger protein 646)
- SLC16A3 (solute carrier family 16 member 3)
- ACRV1 (acrosomal vesicle protein 1)
- CLGN (calmegin)
- LIMK1 (LIM domain kinase 1)
- PLEKHG3 (pleckstrin homology and RhoGEF domain containing G3)
- TMEM242 (transmembrane protein 242)
- PDE4DIP (phosphodiesterase 4D interacting protein)

Decreased expression (98):
- ZNF324 (zinc finger protein 324)
- DAPP1 (dual adaptor of phosphotyrosine and 3-phosphoinositides 1)
- SSBP3 (single stranded DNA binding protein 3)
- TRPV1 (transient receptor potential cation channel subfamily V member 1)
- SLC16A2 (solute carrier family 16 member 2)
- CRIP1 (cysteine rich protein 1)
- BTF3P11 (basic transcription factor 3 pseudogene 11)
- PCSK7 (proprotein convertase subtilisin/kexin type 7)
- GAMT (guanidinoacetate N-methyltransferase)
- TAB1 (TGF-beta activated kinase 1 (MAP3K7) binding protein 1)
- STRN (striatin)
- DYSF (dysferlin)
- SPAG4 (sperm associated antigen 4)
- TLN1 (talin 1)
- TRIM21 (tripartite motif containing 21)
- CCDC71 (coiled-coil domain containing 71)
- KAT2A (lysine acetyltransferase 2A)
- IFT140 (intraflagellar transport 140)
- SEMA4D (semaphorin 4D)
- ARSB (arylsulfatase B)
- THG1L (tRNA-histidine guanylyltransferase 1 like)
- TRABD (TraB domain containing)
- HYI (hydroxypyruvate isomerase (putative))
- SLC26A2 (solute carrier family 26 member 2)
- PCOTH (prostate and testis expressed opposite C1QTNF9B and MIPEP)
- LHX6 (LIM homeobox 6)
- CCNE1 (cyclin E1)
- TLR5 (toll like receptor 5)
- RAB3IL1 (RAB3A interacting protein like 1)
- PPP2R3B (protein phosphatase 2 regulatory subunit B''beta)
- TUT1 (terminal uridylyl transferase 1, U6 snRNA-specific)
- GLB1L2 (galactosidase beta 1 like 2)
- PGBD5 (piggyBac transposable element derived 5)
- EXTL2 (exostosin like glycosyltransferase 2)
- ZFHX3 (zinc finger homeobox 3)
- GSTA4 (glutathione S-transferase alpha 4)
- UBTD1 (ubiquitin domain containing 1)
- UPP1 (uridine phosphorylase 1)
- GPRIN2 (G protein regulated inducer of neurite outgrowth 2)
- ANO10 (anoctamin 10)
- PP14571
- ADAP2 (ArfGAP with dual PH domains 2)
- CPTP (ceramide-1-phosphate transfer protein)
- FAM169A (family with sequence similarity 169 member A)
- LGALS4 (galectin 4)
- PADI3 (peptidyl arginine deiminase 3)
- TCTA (T cell leukemia translocation altered)
- AAAS (aladin WD repeat nucleoporin)
- ARC (activity regulated cytoskeleton associated protein)
- CXADR (CXADR cell adhesion molecule)
- LAMB3 (laminin subunit beta 3)
- RNPEPL1 (arginyl aminopeptidase like 1)
- DDIT3 (DNA damage inducible transcript 3)
- GNB1L (G protein subunit beta 1 like)
- LIME1 (Lck interacting transmembrane adaptor 1)
- TAOK1 (TAO kinase 1)
- KRT15 (keratin 15)
- KCTD15 (potassium channel tetramerization domain containing 15)
- TTC17 (tetratricopeptide repeat domain 17)
- BCORL1 (BCL6 corepressor like 1)
- SCAMP5 (secretory carrier membrane protein 5)
- PCDHB13 (protocadherin beta 13)
- HMOX1 (heme oxygenase 1)
- DNAJA4 (DnaJ heat shock protein family (Hsp40) member A4)
- ZNF451 (zinc finger protein 451)
- RNF126P1 (ring finger protein 126 pseudogene 1)
- GBP2 (guanylate binding protein 2)
- ATXN2 (ataxin 2)
- ZNF552 (zinc finger protein 552)
- CAMK1D (calcium/calmodulin dependent protein kinase ID)
- GNG7 (G protein subunit gamma 7)
- SDC3 (syndecan 3)
- PLD2 (phospholipase D2)
- DEAF1 (DEAF1 transcription factor)
- PSG4 (pregnancy specific beta-1-glycoprotein 4)
- ANKRD2 (ankyrin repeat domain 2)
- OSMR (oncostatin M receptor)
- B3GNT3 (UDP-GlcNAc:betaGal beta-1,3-N-acetylglucosaminyltransferase 3)
- MICAL1 (microtubule associated monooxygenase, calponin and LIM domain containing 1)
- GUSBP3 (GUSB pseudogene 3)
- IL20RA (interleukin 20 receptor subunit alpha)
- USB1 (U6 snRNA biogenesis phosphodiesterase 1)
- MC1R (melanocortin 1 receptor)
- VASH1 (vasohibin 1)
- GSTT4 (glutathione S-transferase theta 4)
- TNFRSF8 (TNF receptor superfamily member 8)
- PROCR (protein C receptor)
- SPINK5 (serine peptidase inhibitor Kazal type 5)
- C5AR2 (complement C5a receptor 2)
- SMIM14 (small integral membrane protein 14)
- CNKSR2 (connector enhancer of kinase suppressor of Ras 2)
- KCNN4 (potassium calcium-activated channel subfamily N member 4)
- SLC20A2 (solute carrier family 20 member 2)
- SLC22A14 (solute carrier family 22 member 14)
- LINC00115 (long independently transcribed non-coding RNA 115)
- RGS2 (regulator of G protein signaling 2)
- SCGB2A2 (secretoglobin family 2A member 2)
- EPN2 (epsin 2)
